PAN2 (DataSet_04_035)
Homo sapiens, KnockTF

Method: differential expression after knockdown or knockout of a transcription factor or cofactor; direction is not given

Most changed genes, in the source's order (500):
KRTAP1-5, TEX14, KRTAP3-1, CA4, SCHIP1, CDH23, MUC12, SCGB2A2, CCDC33, CHI3L1, PREX1, JPH2, RCAN2, ETV7, ADAMTS17, GSTP1, APOLD1, HEPHL1, CST5, DPEP2, ALG1L2, COL5A1, LGI4, ICA1, ME3,
B4GALNT2, LHFPL5, RASGEF1B, PTGES, SAMD14, HAL, IL5, KLHL30, RNF133, ADORA1, FAIM2, CLUL1, RND3, NRXN3, P2RX3, ADCY4, BICDL2, BEX5, FAM99B, CAMK2A, PRAM1, EPHB3, DNAH3, CYP39A1, DES,
ARG1, CDH17, MTMR8, SACK1E, TSKS, CD101, CNTN4, VWA3A, B3GNT5, ARC, BCL11A, TYRP1, C1orf94, DAAM2, NPTX1, OR6B1, FOSB, MSMP, ANO2, SNPH, SLC17A3, LGI3, CCND2, PRDM1, ANKRD53,
SH2D6, KNDC1, PPFIA4, ABCA12, BANK1, CLSTN2, S1PR3, SRPK3, EGLN3, SLC4A5, GABBR2, TMEM86A, CEACAM22P, MYBPH, FAM99A, FHOD3, EGF, FBN2, IGFBP1, CCDC74B, LYPD1, SHROOM4, TRIM54, EPSTI1, CDC42EP3,
TNNT2, TNS1, TMEM35A, PLPPR3, AGTR1, MAMLD1, ELOVL4, OSBPL1A, SVEP1, POU3F1, COL14A1, MAP3K5, PSG2, RMST, SYTL2, H2AC17, FBN3, LAYN, ANGPTL4, SYCE1L, CCDC154, MAGEA2, GAST, KLHL29, RRAD,
NAP1L2, GLYATL1, KRT37, MMP25, CUBN, SAMD12, DPYSL3, RASGRP2, CPNE5, LGR6, MYH11, MUC7, SLC34A3, HBE1, TCF24, ARHGEF37, SEPTIN4, SLC43A3, TXNDC2, DNM3, ECM2, LDHB, SPATA12, GAP43, ADAMTS14,
IGFBP3, LIMCH1, PAGE4, OCA2, COL21A1, HOXD13, GDPD2, GRIN2C, SPANXB1, COL1A1, WNT10B, HTN1, SELPLG, CHAD, ITGB3, WFIKKN2, AQP6, PFKFB3, CDYL2, NHS, KLRC3, MDFI, IGSF9B, TSSK4, ALDH3A1,
SLC26A9, FASLG, GRIP2, NTN3, LINC02880, ZDHHC22, FXYD3, ADAMTS7, TUBB1, KIF6, DDX25, RHOH, SRI, PIP5KL1, AMOTL1, EPHB6, MYLK3, EML5, KSR2, PLSCR4, ALPL, CDHR1, SLC1A7, GLIPR2, RUNX3,
TRIM6, MDFIC, FGD2, MAGEA2B, HEATR4, FRZB, OLFM2, TESMIN, ANKRD37, CPEB1, PLSCR5, MAF, EFR3B, SLC26A3, FAM13A, PRSS22, SETBP1, CLDN14, LOX, ACP7, IGFL2, MST1R, PSG8, ZDHHC19, IGLON5,
WNT11, CFAP100, GRHL3, PLG, TMEM92, TANC2, AZGP1P1, UPK1A, CAMK2B, CFHR2, VNN3P, HRH3, RSAD2, TCN1, KCNH3, FLG, STAC, THRSP, CCNO, PADI4, IFI16, RNF183, KLK7, FUT1, TMEM151B,
ARSJ, CFAP65, COL4A1, PDCD1, SLC22A4, DACT3, MDS2, EIF4EBP3, PLP1, NRG1, VWA5B2, APOBEC3H, ENHO, FABP1, GPR146, MYL7, ITIH3, ANXA1, NDRG4, LEKR1, SSTR3, PTPRE, SNAI3, FXYD1, CCL20,
MMP2, LOC100289473, RASSF2, SLC6A13, SOD3, GNAT2, REN, C8orf48, CCDC110, VAT1L, LBH, TMEM158, SBK2, NCKAP5, CNTD1, POLR2J2, ZNF423, RTN4RL2, CDC42EP5, CA9, TNFSF13B, FLNC, LONRF2, PCDHGC5, EOMES,
LINC03040, TMEM145, PCP4L1, HEY1, STC1, KRT17, KRT12, CHD5, LRRC39, B3GNT7, EGR1, PSG4, ASPDH, GRIK5, CASP5, STRA6, CCDC116, MAP1A, SYNPO2, B3GNT4, SCN4B, TMC4, BIK, HAVCR2, RSPH10B2,
SLC17A8, S1PR4, INSIG1, SLIT2, PLCB2, FOS, CRABP2, FIBCD1, DOCK3, IL33R, BMP2, HSPA12B, WDR93, MYH15, SCUBE3, ABI3BP, MYOZ2, C6orf141, OAS2, TTTY10, ST6GALNAC2, CCL22, VCAN, KIF1A, CST1,
CAPN12, CD8A, CACHD1, FOXH1, TMEM82, HS6ST2, ELFN1, FNTB, DMC1, SLC4A8, KCNK6, SYCP3, GFI1B, KCNH8, CALHM1, BEND6, ITIH1, LOC200772, NDRG1, BIN1, TMCC2, MMEL1, HABP2, NOX4, GSTM5,
CABP1, PRKX, SAMD5, BHLHE40, IGFALS, VSX1, PPP1R1B, CTLA4, RNF186, TAL2, TLR4, SYCP2L, SOX2, TMPRSS9, CYP24A1, CREB3L1, DPYD, DLX5, KLKB1, GPR173, DRD4, CRMP1, TSPO, CABP7, RIMS4,
IGFBP5, FLRT1, FOXN4, NLRP12, LEFTY2, ZP1, KCNE4, CACNA1D, ANKDD1A, HSFX1, AQP4, GARIN2, CYP7B1, MCTP1, GPR156, LRRC70, SAMD11, CC2D2B, PSORS1C1, PLXNA4, LTB, PTENP1, GBA3, RASSF5, GPR179,
CMPK2, SYNPO, CSF3R, EEF1A2, ANKRD55, LEF1, PNCK, GZMB, NFATC4, SESN3, UCA1, MCHR1, VANGL2, TSTD1, RAET1K, COXFA4L2, LILRA2, KLRK1, LRRIQ1, LAMA2, ACSM2B, ISM2, APOM, LAMP3, TMEM156,
CYP17A1, LYL1, NPPB, SLC22A9, RTBDN, TRIM74, ARSI, GATM, CP, RBM11, WNT6, C20orf144, RNASE13, PHF21B, KCNH4, MYLK2, TPPP3, LDHC, FSIP2, CGB7, C6orf52, FBXO27, PFKFB4, GFPT2, MYO1G,
PCOLCE2, PAOX, LSP1, ADCY3, CTXN1, EPHB1, PLIN1, OLFML2A, EFNA3, PAPSS2, SMARCD3, STMN4, MAPK11, ACTN3, MTRNR2L8, BFSP1, HOXB7, SRPX, CLEC4A, SNCG, CITED1, GOLM1, OTC, EGR3, GFRA3
